Organism: Homo sapiens
Source: Harmonizome dataset LINCS L1000 CMAP Signatures of Differentially Expressed Genes for Small Molecules
Set type: small molecule perturbation
Association: gene-small molecule associations by differential expression of gene following small molecule perturbation
Measurement: gene expression by L1000 assay

Increased expression (15):
- ALDOC (aldolase, fructose-bisphosphate C)
- CDH2 (cadherin 2)
- CSTA (cystatin A)
- CXCL13 (C-X-C motif chemokine ligand 13)
- DSP (desmoplakin)
- H2BC21 (H2B clustered histone 21)
- HLA-DQA1 (major histocompatibility complex, class II, DQ alpha 1)
- ID4 (inhibitor of DNA binding 4)
- MATN2 (matrilin 2)
- MYLK (myosin light chain kinase)
- SCG5 (secretogranin V)
- SCGB1D2 (secretoglobin family 1D member 2)
- SCGB2A1 (secretoglobin family 2A member 1)
- TNFSF10 (TNF superfamily member 10)
- UCP2 (uncoupling protein 2)

Decreased expression (28):
- 1060P11.3
- ATAD2 (ATPase family AAA domain containing 2)
- ATF5 (activating transcription factor 5)
- CAPN1 (calpain 1)
- CCNE2 (cyclin E2)
- CILP (cartilage intermediate layer protein)
- COL5A2 (collagen type V alpha 2 chain)
- COL6A2 (collagen type VI alpha 2 chain)
- CSF2RB (colony stimulating factor 2 receptor subunit beta)
- ELK3 (ETS transcription factor ELK3)
- FHL1 (four and a half LIM domains 1)
- FHL2 (four and a half LIM domains 2)
- GBP2 (guanylate binding protein 2)
- GNLY (granulysin)
- GPR171 (G protein-coupled receptor 171)
- GZMB (granzyme B)
- HLA-DQB1 (major histocompatibility complex, class II, DQ beta 1)
- IFI16 (interferon gamma inducible protein 16)
- INPP4B (inositol polyphosphate-4-phosphatase type II B)
- LOXL1 (lysyl oxidase like 1)
- LY6E (lymphocyte antigen 6 family member E)
- PLTP (phospholipid transfer protein)
- SEMA3C (semaphorin 3C)
- SLC39A8 (solute carrier family 39 member 8)
- SLN (sarcolipin)
- SNX10 (sorting nexin 10)
- TFR2 (transferrin receptor 2)
- TNFRSF21 (TNF receptor superfamily member 21)

Set: BRD-K12502280_TG-101348_MCF7_24_h_1.11_um
